# BRD-A19918940_LOMATIN_HT29_24.0_h_10.0_um

Organism: Homo sapiens
Source: Harmonizome dataset LINCS L1000 CMAP Signatures of Differentially Expressed Genes for Small Molecules
Set type: small molecule perturbation
Association: gene-small molecule associations by differential expression of gene following small molecule perturbation
Measurement: gene expression by L1000 assay

Increased expression (46):
- KRT15 (keratin 15)
- ADAMTS5 (ADAM metallopeptidase with thrombospondin type 1 motif 5)
- 1060P11.3
- PCLAF (PCNA clamp associated factor)
- SERPINB13 (serpin family B member 13)
- MMP7 (matrix metallopeptidase 7)
- HBB (hemoglobin subunit beta)
- CXCL10 (C-X-C motif chemokine ligand 10)
- RPS4Y1 (ribosomal protein S4 Y-linked 1)
- TACSTD2 (tumor associated calcium signal transducer 2)
- ALDH1A2 (aldehyde dehydrogenase 1 family member A2)
- SPRR1B (small proline rich protein 1B)
- DDX3Y (DEAD-box helicase 3 Y-linked)
- SLC2A5 (solute carrier family 2 member 5)
- PRAME (PRAME nuclear receptor transcriptional regulator)
- NUPR1 (nuclear protein 1, transcriptional regulator)
- GRIA2 (glutamate ionotropic receptor AMPA type subunit 2)
- PITX1 (paired like homeodomain 1)
- TGFBR3 (transforming growth factor beta receptor 3)
- CRTAP (cartilage associated protein)
- KDM5D (lysine demethylase 5D)
- EIF1AY (eukaryotic translation initiation factor 1A Y-linked)
- GSN (gelsolin)
- NT5DC2 (5'-nucleotidase domain containing 2)
- KRT13 (keratin 13)
- BAG1 (BAG cochaperone 1)
- SPRR1A (small proline rich protein 1A)
- SERPINE2 (serpin family E member 2)
- ADAM28 (ADAM metallopeptidase domain 28)
- CLU (clusterin)
- KRT6A (keratin 6A)
- TM4SF1 (transmembrane 4 L six family member 1)
- DSG3 (desmoglein 3)
- PRF1 (perforin 1)
- SERPINB3 (serpin family B member 3)
- REEP1 (receptor accessory protein 1)
- IGHMBP2 (immunoglobulin mu DNA binding protein 2)
- TNFSF10 (TNF superfamily member 10)
- COL4A5 (collagen type IV alpha 5 chain)
- GCLC (glutamate-cysteine ligase catalytic subunit)
- P2RX4 (purinergic receptor P2X 4)
- GSTA4 (glutathione S-transferase alpha 4)
- TGFBR2 (transforming growth factor beta receptor 2)
- ITGA6 (integrin subunit alpha 6)
- S100A8 (S100 calcium binding protein A8)
- MBP (myelin basic protein)

Decreased expression (59):
- ACTN1 (actinin alpha 1)
- ADIRF (adipogenesis regulatory factor)
- AEBP1 (AE binding protein 1)
- ALDOB (aldolase, fructose-bisphosphate B)
- ANK3 (ankyrin 3)
- ANXA7 (annexin A7)
- AREG (amphiregulin)
- ATP6V0E1 (ATPase H+ transporting V0 subunit e1)
- BGN (biglycan)
- BID (BH3 interacting domain death agonist)
- BRD4 (bromodomain containing 4)
- CA2 (carbonic anhydrase 2)
- CCN1 (cellular communication network factor 1)
- CLC (Charcot-Leyden crystal galectin)
- CXCL12 (C-X-C motif chemokine ligand 12)
- DCN (decorin)
- DKK3 (dickkopf Wnt signaling pathway inhibitor 3)
- DPYSL2 (dihydropyrimidinase like 2)
- GPX2 (glutathione peroxidase 2)
- GREM1 (gremlin 1, DAN family BMP antagonist)
- GUCY1A1 (guanylate cyclase 1 soluble subunit alpha 1)
- H4C3 (H4 clustered histone 3)
- HSPA1A (heat shock protein family A (Hsp70) member 1A)
- IARS2 (isoleucyl-tRNA synthetase 2, mitochondrial)
- IFI44 (interferon induced protein 44)
- IFI6 (interferon alpha inducible protein 6)
- INSR (insulin receptor)
- LUC7L3 (LUC7 like 3 pre-mRNA splicing factor)
- LY75 (lymphocyte antigen 75)
- MAN1A1 (mannosidase alpha class 1A member 1)
- MICAL2 (microtubule associated monooxygenase, calponin and LIM domain containing 2)
- MT1F (metallothionein 1F)
- MT1X (metallothionein 1X)
- MTDH (metadherin)
- MXRA5 (matrix remodeling associated 5)
- NFIB (nuclear factor I B)
- NPTX2 (neuronal pentraxin 2)
- PCDH9 (protocadherin 9)
- PDGFC (platelet derived growth factor C)
- PECAM1 (platelet and endothelial cell adhesion molecule 1)
- PRRC2C (proline rich coiled-coil 2C)
- PSD3 (pleckstrin and Sec7 domain containing 3)
- PTMA (prothymosin alpha)
- RBM47 (RNA binding motif protein 47)
- RDX (radixin)
- RPS11 (ribosomal protein S11)
- SFN (stratifin)
- SKAP2 (src kinase associated phosphoprotein 2)
- SMC1A (structural maintenance of chromosomes 1A)
- SRSF6 (serine and arginine rich splicing factor 6)
- THBS2 (thrombospondin 2)
- TNS1 (tensin 1)
- TOB1 (transducer of ERBB2, 1)
- TPBG (trophoblast glycoprotein)
- TPR (translocated promoter region, nuclear basket protein)
- TRIM2 (tripartite motif containing 2)
- VCAN (versican)
- XIST (X inactive specific transcript)
- ZNF281 (zinc finger protein 281)
